Organism: Homo sapiens
Source: Enrichr library LINCS L1000 Chem Pert
Set type: genes differentially expressed after treatment with a drug or compound
Resource: https://clue.io/

Up-regulated or higher (31):
ANKRD27, API5, APOB, BTN3A1, CD84, CD86, CDHR1, CGGBP1, CHIC2, CLDN9, CTDP1, CTDSP1, DAXX, DEGS1, DYNC1LI1, EI24, ERAP1, ERLIN1, FRAT1, GFI1B, GPR25, HLTF, HROB, MAPKAPK5, OXA1L,
OXCT1, PSME2, RPN1, STAT5B, TIMM17B, ZNF79

Down-regulated or lower (4):
ABHD4, CASP6, FRS3, KDELR2

Gene list: CPC007 VCAP 24H-BRD-K27484191-10.0
